# 2-PMDQ

Organism: Homo sapiens
Source: Harmonizome dataset LINCS L1000 CMAP Chemical Perturbation Consensus Signatures
Set type: small molecule perturbation
Association: gene-small molecule associations by differential expression of gene following small molecule perturbation
Measurement: gene expression by L1000 assay

Increased expression (212):
TOP2A DHRS2 EPB41L2 TPM1 SHQ1 CDR2L ACTG2 EFHD2 KAZN XAF1 BUB3 LHPP TRPV1 WNT5A DDAH1 CA7 RAB11A ITGB1 POU3F2 RPH3A INA ZMIZ1 RGS4 KCTD12 MTRR
NUDT15 TRA2B KCNK3 ITM2B SUN1 ADGRB3 TLN2 RHOB DALRD3 PPFIBP1 SS18L1 CENPF ICOSLG G3BP2 MAGEF1 SYPL1 MAPK8IP3 PPP2R5E STMN2 EFNB1 RAD21 FGFR4 ATP6V1B1 TAGLN ZNF85
CDADC1 MYL9 EXT1 SSTR3 ADCYAP1 RIC3 GAS6 RRM2 KIF20A MAB21L1 CER1 ADGRB2 DPF3 MYF5 IGF2BP2 GSK3A AFP CPNE3 ACE2 MAP3K13 NTF3 HMGB2 RAP1GAP2 TCP10L TPM2
PPFIA4 RB1 CCL24 GPR20 EMP2 COLQ FERMT2 CCDC88A ARMCX4 COL4A1 BBX CDK6 CNTNAP2 MICAL1 EFHD1 TUBB4A DCAF16 WDR82 PIBF1 SRSF5 CCND1 ACTR3 SEPTIN10 SPI1 RAB31
C2CD5 DDX18 RGN TUBB4B LAPTM4A DCAF13 DLGAP4 ZFP30 MAPK8IP2 BAZ1A PSG9 IFT88 RBFOX2 ARSJ AGFG2 DIPK1A SOWAHC PXDN ZEB1 SSX2IP RAPGEF5 GDPD5 TTLL7 NRXN3 PNISR
MAP1B SAMD4A RHBG UNC5C AAK1 ABHD17A CDH4 ACOX2 AP5M1 TCF7 SKP2 AMT TCF21 SPEG SHBG PEG10 SENP6 FAM163A FGF14 LAS1L NHLRC2 H1-10 ACTC1 NFIX GREM1
GSTA3 SORL1 ADM TRHDE FLNC UBR7 HMHB1 PRKCA GALNT8 PDE5A FST DDX47 MELK MIS18BP1 LRTM1 HK3 KHDRBS3 GLS TEX13A SCG5 UTP3 PTP4A2 H2AX EIF4G1 CDKL5
GBP1 SPTB ICE1 VAMP1 ADAM9 CDC50A CCDC15 THAP12 SRPK3 FOXF1 LUC7L3 STUB1 APAF1 ZNF536 PSRC1 PLXNB2 MAK16 APEX2 SCGB2A2 LBH ARFGEF2 ITGA8 XAB2 PNMA2 ADGRL2
KREMEN2 CYSLTR2 SGTA SACS SDHA RAB11FIP3 TEAD1 CDH11 CEP68 BHMT SH3YL1 BAALC

Decreased expression (243):
SHMT2, AARS1, ASCC1, ADAM28, SETDB1, RBM23, FKBP4, CNPY2, SLC35B1, DUSP14, RXYLT1, ALX1, ST7, NIT2, TRAF3, HDDC2, ZNF134, LSM2, GYG2, FKBP10, PIAS3, TIMELESS, PRDX6, DECR1, TRAPPC2L,
ATP5MC2, SCUBE2, TTC4, KLHL12, PEX19, CPA3, CDK4, HTR2B, FOXJ2, OSGIN2, TATDN2, CD40LG, CIDEC, ABCF2, RIT1, CASC3, MXD1, BECN1, PSMD4, BNIP1, OLFML2B, MTCH2, MFNG, SELP, WIF1,
IQGAP1, PRCP, NPM3, TSPAN31, RPL13, DNPH1, HOXD11, PCBD1, HADHA, PSMC3, ISG20, ZNF35, ZNF132, ECPAS, PPP1R1A, POLDIP2, HAX1, XPOT, TMX2, ZNF592, AP3S2, CHRDL1, NIPSNAP1, TMEM258, ERCC1,
GTF3C3, HTATIP2, THOC5, ZNF629, SLC7A11, MALL, PGD, DNASE1L1, AQP7, UBFD1, POMZP3, PDE4D, CCNJ, POLR3K, RRP8, FAM149A, PGCKA1, RPL10A, KLK12, GCNT3, ACP2, COG4, SCAND2P, ARFGAP2, ZBTB5,
ZNF516, TRIM68, TSC22D3, SOD1, DCTN2, TNFRSF9, BRAF, HPSE, TFDP2, SERF2, TMEM156, STK24, ADGRG2, XBP1, POLR3C, PLIN1, EPHX3, TAF9B, WARS2, ZNF271P, CACYBP, ALOX12, PGR, TMPRSS11D, ATP6V1F,
TRMO, ZNF208, PGM1, PDZK1, PCDHB3, PHB1, HOXD9, MUC5AC, TMPRSS11E, ADIPOQ, PLTP, CS, CERS2, SSR4, STX17, RACK1, PRELP, THBS4, RNF141, SCRN1, TANK, ERMP1, PKP1, SLC7A1, PI4KB,
MPDU1, ZDHHC4, ZNF106, PPIE, PPM1H, HSPA1L, ACOT13, PRDM13, PHF10, PSMC1, PHKB, E2F5, PRSS23, NKX2-5, CARS1, CYB5R1, NDUFA3, PBX2P1, ANKRD40, NUDT2, YARS1, SPR, LANCL2, ZNF8, GABPB1,
ADPRM, GMEB1, MON1B, GATA1, RAMP3, UPF3B, IFNB1, FKBP11, MDC1, SNX11, SPX, PLCG2, CLEC2D, CHAD, VWF, PSMD11, SKIC8, ATG13, MED8, AVEN, ZNF532, RPS27A, CD8B, GPR171, ZNF282,
PRUNE1, LAMTOR2, TRIP12, PIGO, ALDH18A1, SLC30A9, GUF1, TFF3, RNF146, ZSCAN16, BEX3, ELP5, CHD1L, TJP1, RGS20, ULBP2, AACS, NOTCH2, ARNT, FMO2, GFPT1, HLA-DMA, JTB, CTAGE9, PFKFB3,
NFYC, FOLR2, S100A4, ORMDL2, DNAJB12, STT3A, OR12D2, TMEM242, OGFOD3, ZBTB39, CST3, DESI1, RPL36AL, MARS1, PCDHGA9, ARG2, DGUOK, EIF2B2
